BRD-K69229416
Homo sapiens, Harmonizome dataset LINCS L1000 CMAP Chemical Perturbation Consensus Signatures

Set type: small molecule perturbation
Association: gene-small molecule associations by differential expression of gene following small molecule perturbation
Measurement: gene expression by L1000 assay

Increased expression (187):
PLPP2, S100A6, IBTK, TTC28, ZMIZ1, BCL2L13, DUSP5, TRIO, PTP4A2, SLC25A13, CAPN2, PRDM5, IGF1R, GPRC5B, NAA40, CTSL, LIMCH1, ITPR3, SFN, VCL, TGOLN2, HIP1, SENP7, CRIM1, WWC3,
HNRNPR, TLE1, NELFA, RND3, MSN, SOAT1, GRAMD4, TRIOBP, ATP9B, TRIM44, KCTD7, HNRNPD, NDNF, MACF1, MEAK7, SLTM, SLC75A1, PIGG, SEMA3A, U2SURP, ANKMY1, PEX26, MDFIC, METRN, BMS1,
PACSIN3, ARHGEF40, TMEM109, CARD10, JUND, CSNK1G2, PTPN12, CHST2, ZNF768, TRAF5, HMGCS1, RORB, TPM1, BMP8B, SGSH, SLC24A1, HIF1A, AMOTL2, KNOP1, DNAJB2, PIGQ, TLE2, ENTPD4, PLCE1, SMAD2,
MID1, KLF3-AS1, SLC20A1, SPG11, XPO6, HEPH, RABEP2, DVL1, ALDH1A3, CHST3, FOSL1, CRTAP, TGFBRAP1, WDR45, FSTL1, IFT140, GSDME, HMCES, ZBTB7A, LOXL2, HK1, ACSM3, MSL3, CDK10, NUCKS1,
RHOBTB2, SOX13, TMEM97, CHST1, NES, PROM1, GNA11, ATR, HEY2, TNIP2, RHBDF1, PICALM, CEP164, GAREM1, SMURF1, PTP4A3, CROCC, SLC38A7, UPK3B, DALRD3, FDFT1, POMGNT1, SV2C, ABCC10, ARHGEF7,
PHC2, FBXO7, RTN4, TGFB1I1, PRKAR1A, AXL, MAP4K3, TMPRSS15, KRT7, NDE1, LDLRAP1, LRCH3, ENAH, JMJD1C, PLK2, FOXF2, NIBAN1, HARS2, RASAL2, LTBR, TTC19, MTHFSD, COTL1, PLOD3, CDC42BPB,
RNF4, MCF2, DZIP3, MAGEF1, EML3, OR2F1, WWOX, MAP1B, TECPR2, TCF7L1, HNRNPA2B1, SCARA3, AGO1, TAPBPL, CSTF2T, SLC2A6, PFN1, KANK2, CST1, NFKB2, RHOT2, CYB5R2, INTS9, MED15, SMAD3,
FAM168A, TAP2, LMF1, GOLGA1, CYSLTR1, MMP2, NPAT, IGF2R, ORAI3, PHLDA1, ADD1, TNFAIP2

Decreased expression (221):
SCNM1, TOX4, GID8, SS18L2, VAPB, LIN7B, NTSR1, DSCC1, POLR2F, ASNSD1, GRB2, TAGLN3, SIVA1, ZNF16, DCXR, TYW1, TAF12, MRPL18, EMC3, RPL14, GNAO1, ARK2N, NGDN, UBE2NL, ATP2B3,
ATG12, TTC1, POLR3F, CAMK2A, CACNG3, LYL1, EAF2, VAMP5, TMEM38B, MT3, KCNN1, APOC2, NEDD8, TM4SF5, ABT1, ORC1, CGGBP1, FANCA, SV2A, MYBPC3, PSMC4, ATP5PF, MRPL35, ANKRD46, TIMM10,
HOXD10, NKRF, GFI1, MRPL39, NDC1, SLC12A5, GYS1, F5, CFAP20, RPS14P3, TSLIG2, DEF8, NIPAL2, IFT52, SNRPF, CDCA4, HOXC11, OXSM, SERPINA3, SZRD1, INSL5, CEBPA, LAMTOR2, TMEM50B, GFUS,
UTP6, SDHAF1, DCTN3, DYRK4, MLX, RPL15, TOMM22, STMN4, NDUFC1, MAPT, IGFLR1, PHEX, NCF4, MYBL2, MXD3, MPC1, MAPKAPK3, AUP1, HNRNPC, GRM2, SLC29A3, POLE3, ZNF35, FAU, CDKN1A,
MRPL58, DOLPP1, SLC27A5, TSPAN6, EIF4A3, EAPP, NTSR2, OLFM1, CTLA4, BNIP1, CYP4F12, MYNN, LSM3, AIF1, SNRNP25, SELENOT, CREB3, TMCO1, GSTM3, COPE, TIAL1, ZNHIT3, JAM2, CCK, SSR1,
USP15, HAX1, CHRNA2, PPP6C, SCN2A, KLK15, PLA2G3, ACTL6B, SETMAR, SAR1B, C19orf53, COX6B1, PSMD8, EPHA4, SYK, IGBP1, FAF1, GNG3, MAP1A, ABRAXAS2, NDUFA7, MED6, DPF1, TAF7, ITGAE,
THAP1, TMEM70, NSFL1C, ENY2, PSMD4, EDA2R, USP39, ILK, MRPL22, BCAS2, PSMB6, FAM162A, MAGOH, ATP5PO, ART1, CHCHD7, PYY, RNF7, TACR2, MED28, ANGPT4, ADRB3, PSMB3, NT5C3A, RNF115,
DHRS9, RLIG1, GGH, ZCCHC10, CCT3, C3orf52, CRLF3, COPS3, KCNK10, CENPA, RPL37A, CRB1, CRADD, VIPR2, SRPK3, GMFG, SIDT1, EMC7, EMC9, SMU1, CACNB1, CBX8, LGALSL, HOXC8, RPL26L1,
MYCNOS, RCHY1, SDF2, SGCB, IRF8, PRPH, PRCC, BUD31, ACVR2A, DLGAP2, PSMA7, SELENOW, POLR2J, IRAG2, ASIC2, AHCY, DRG1, TNFRSF10D, LILRA4, TRAPPC2L, ATP6V1F
